# gallamine triethiodide-2221

Organism: Homo sapiens
Source: Enrichr library Old CMAP
Set type: genes differentially expressed after treatment with a drug or compound
Resource: http://www.broadinstitute.org/cmap/

Up-regulated or higher (100):
- MARCHF6
- ADAM12 (ADAM metallopeptidase domain 12)
- AHNAK (AHNAK nucleoprotein)
- ALDOB (aldolase, fructose-bisphosphate B)
- APOL6 (apolipoprotein L6)
- ASAP3 (ArfGAP with SH3 domain, ankyrin repeat and PH domain 3)
- ATN1 (atrophin 1)
- BACH1 (BTB domain and CNC homolog 1)
- BTRC (beta-transducin repeat containing E3 ubiquitin protein ligase)
- C9ORF38
- CACNB1 (calcium voltage-gated channel auxiliary subunit beta 1)
- CAV3 (caveolin 3)
- CCNK (cyclin K)
- CD47 (CD47 molecule)
- CDH2 (cadherin 2)
- CFAP45 (cilia and flagella associated protein 45)
- CFLAR (CASP8 and FADD like apoptosis regulator)
- CHRNA2 (cholinergic receptor nicotinic alpha 2 subunit)
- CYLD (CYLD lysine 63 deubiquitinase)
- CYP27A1 (cytochrome P450 family 27 subfamily A member 1)
- DGCR8 (DGCR8 microprocessor complex subunit)
- DNMT3A (DNA methyltransferase 3 alpha)
- DOCK3 (dedicator of cytokinesis 3)
- DRD1 (dopamine receptor D1)
- DUSP10 (dual specificity phosphatase 10)
- EDNRA (endothelin receptor type A)
- EFNB3 (ephrin B3)
- EPYC (epiphycan)
- FAM30A (family with sequence similarity 30 member A)
- GAL (galanin and GMAP prepropeptide)
- GEMIN7 (gem nuclear organelle associated protein 7)
- GJA8 (gap junction protein alpha 8)
- GREB1 (growth regulating estrogen receptor binding 1)
- GSK3A (glycogen synthase kinase 3 alpha)
- GSN-AS1 (GSN antisense RNA 1)
- GSTP1 (glutathione S-transferase pi 1)
- H3C11 (H3 clustered histone 11)
- H6PD (hexose-6-phosphate dehydrogenase/glucose 1-dehydrogenase)
- HIC2 (HIC ZBTB transcriptional repressor 2)
- HLCS (holocarboxylase synthetase)
- HOXA11 (homeobox A11)
- IL11 (interleukin 11)
- INHA (inhibin subunit alpha)
- KLF12 (KLF transcription factor 12)
- LAPTM5 (lysosomal protein transmembrane 5)
- LEFTY1 (left-right determination factor 1)
- LOC282997
- LOC729806
- MAOA (monoamine oxidase A)
- MBNL2 (muscleblind like splicing regulator 2)
- MEF2D (myocyte enhancer factor 2D)
- MOB3B (MOB kinase activator 3B)
- MPL (MPL proto-oncogene, thrombopoietin receptor)
- MSL3 (MSL complex subunit 3)
- MUC4 (mucin 4, cell surface associated)
- NFKBIB (NFKB inhibitor beta)
- NOS1AP (nitric oxide synthase 1 adaptor protein)
- NPAS2 (neuronal PAS domain protein 2)
- NPC1 (NPC intracellular cholesterol transporter 1)
- NR6A1 (nuclear receptor subfamily 6 group A member 1)
- NTF3 (neurotrophin 3)
- ONECUT2 (one cut homeobox 2)
- PARD6B (par-6 family cell polarity regulator beta)
- PCNX1 (pecanex 1)
- PIK3IP1 (phosphoinositide-3-kinase interacting protein 1)
- PLA2G7 (phospholipase A2 group VII)
- PLCD1 (phospholipase C delta 1)
- PRRG4 (proline rich and Gla domain 4)
- PSMD5 (proteasome 26S subunit, non-ATPase 5)
- PTCRA (pre T cell antigen receptor alpha)
- RAD52 (RAD52 DNA repair protein)
- RHBG (Rh family B glycoprotein)
- RLN1 (relaxin 1)
- RNF122 (ring finger protein 122)
- RUNX1 (RUNX family transcription factor 1)
- S100A8 (S100 calcium binding protein A8)
- SAMD4A (sterile alpha motif domain containing 4A)
- SERHL2 (serine hydrolase like 2)
- SERPINB8 (serpin family B member 8)
- SGCE (sarcoglycan epsilon)
- SHFL (shiftless antiviral inhibitor of ribosomal frameshifting)
- SIRT5 (sirtuin 5)
- SLC11A1 (solute carrier family 11 member 1)
- SLC22A14 (solute carrier family 22 member 14)
- SLC7A8 (solute carrier family 7 member 8)
- SLC9A5 (solute carrier family 9 member A5)
- STAC (SH3 and cysteine rich domain)
- STS (steroid sulfatase)
- SUGP1 (SURP and G-patch domain containing 1)
- SYDE1 (synapse defective Rho GTPase activating protein 1)
- TM4SF1 (transmembrane 4 L six family member 1)
- TMEFF1 (transmembrane protein with EGF like and two follistatin like domains 1)
- TRPM8 (transient receptor potential cation channel subfamily M member 8)
- WIPI2 (WD repeat domain, phosphoinositide interacting 2)
- WNT16 (Wnt family member 16)
- WSCD1 (WSC domain sialate O sulfotransferase 1)
- XCR1 (X-C motif chemokine receptor 1)
- ZFP36L1 (ZFP36 like 1 zinc finger CCCH-type)
- ZFP64 (ZFP64 zinc finger protein)
- ZNF467 (zinc finger protein 467)

Down-regulated or lower (100):
ZFHX3, WFDC2, ZNF14, ALPK1, MYOZ1, IL12RB1, CCDC121, LOC171220, LRRC61, NPFFR1, CAPN5, TOP3B, RECQL4, CACNA1H, GTF2H3, PLAC1, LINC03124, DSE, PEX26, DTX2, CORT, MAML1, MINDY3, ITPKB, EXO5,
LOC257152, CD34, ZNF747, PITPNM1, ASH2L, CCZ1B, PREX2, ZNF37BP, SLC66A1, CDK3, KIAA0319L, MPHOSPH8, CEL, SAYSD1, ASB6, H3C6, CSF1R, TTC17, FBXL7, RELB, CASZ1, RPL10L, SIPA1, ODAD2, ZNF74,
DDX31, ARSB, SEC14L5, FFAR2, GSTM5, XRCC2, EHMT1, PDZRN3, RAB30, VAT1, DCAF13, CES3, GNG4, LOC729991, PIBF1, KDM8, CYP2R1, ROM1, MUM1, ZNF282, BAHCC1, SCAI, TRAIP, IRF2BP1, AFAP1,
TRIM32, TBC1D17, LINC00597, H2BC11, ZSCAN2, EMID1, RAB11FIP5, ITGA3, TRAPPC14, GPR27, STAG3, IFI35, DNAJA4, GRPR, GADD45G, TMCC2, ZNF721, IFNAR1, FGD1, CDON, KRT15, CDKN2D, CHST7, CLCN5, TRMT2B
